BRD-K51276371_-666_MCF7_24.0_h_10.0_um
Homo sapiens, Harmonizome dataset LINCS L1000 CMAP Signatures of Differentially Expressed Genes for Small Molecules

Set type: small molecule perturbation
Association: gene-small molecule associations by differential expression of gene following small molecule perturbation
Measurement: gene expression by L1000 assay

Increased expression (33):
1060P11.3 APOD BEX3 CCN1 CD9 DKK3 DST DUSP4 EVL FHL2 GFUS GPC3 GPM6A GSTM3 HS2ST1 LAPTM4B LEF1 LGALS3BP LRRN3 PERP PHLDA1 RCAN1 SCGB1D2 SCGB2A1 SCGB2A2
SERPINE2 SFN SLC2A3 SLC67A1 SPRED2 TFF3 TPBG TSPAN4

Decreased expression (11):
CENPA HPGD ATF5 FIS1 C1QB HLA-DQA1 DNM1L H2AZ2 PBK ASPM BAMBI
